BB-36-LB57_10uM
Homo sapiens, Harmonizome dataset NIBR DRUG-seq U2OS MoA Box Gene Expression Profiles

Dose=10uM (Novartis)

Set type: drug perturbation
Association: gene-drug perturbation associations by differential expression of gene following drug perturbation
Measurement: gene expression by RNA-seq

Increased expression (115):
COX7C, TIMP1, EIF4EBP1, SLC3A2, NNMT, RPS18, UPP1, ECI1, RPS5, MT2A, KRT18, CRYAB, RPL13A, EIF1, ATP6V0B, FAU, RPL18A, ID3, IL18, RPL37, MYL2, DDIT4, AVPI1, RPL28, MFGE8,
INSL4, RPS2, C12orf57, TGM2, TSTD1, TRIB3, BLOC1S1, CEBPB, ATF4, BLVRB, RPLP2, MRPL13, CHAC1, SELENOM, SCG5, LARP6, HMGA1, SSR4, LGALS1, ARPC1B, RPL35, RPLP0, UXT, RPL37A, NUPR1,
KRT17, RPS15A, IFITM3, RPS15, RPS28, C19orf33, MZT2B, NDUFA11, COX5B, RPL15, GSTP1, HDAC5, RPS3, FTL, PSMB4, RPL27A, SLC1A5, RPS27, DGKD, RPL10A, CST3, YIF1A, HSD17B10, NENF, JDP2,
RPSA, PCK2, LIMCH1, RPL8, BUD31, POLD4, SERF2, AKR1A1, ELOB, DPM3, VGF, NDUFB11, SCAND1, RPL18, GUK1, RNF181, MRPS16, RPS9, PYCR1, MAD2L2, CHCHD5, KISS1, TCIM, RACK1, RPLP1,
ASNS, UBA52, HAX1, POLR2I, SHC1, TMSB10, SAA2, COX8A, NDUFB7, PHGDH, COX4I1, TSC22D3, C11orf24, RPP21, SQSTM1

Decreased expression (43):
- REXO2 (RNA exonuclease 2)
- ACTG1 (actin gamma 1)
- TAGLN (transgelin)
- SPARC (secreted protein acidic and cysteine rich)
- HSP90AB1 (heat shock protein 90 alpha family class B member 1)
- HSPA1A (heat shock protein family A (Hsp70) member 1A)
- POTEF (POTE ankyrin domain family member F)
- S100A10 (S100 calcium binding protein A10)
- JPT1 (Jupiter microtubule associated homolog 1)
- LAYN (layilin)
- DNAJC5 (DnaJ heat shock protein family (Hsp40) member C5)
- ENO1 (enolase 1)
- TPI1 (triosephosphate isomerase 1)
- HNRNPA2B1 (heterogeneous nuclear ribonucleoprotein A2/B1)
- GLS2 (glutaminase 2)
- DHRS2 (dehydrogenase/reductase 2)
- TPM1 (tropomyosin 1)
- PRDX1 (peroxiredoxin 1)
- PDLIM1 (PDZ and LIM domain 1)
- VPS72 (vacuolar protein sorting 72 homolog)
- CAPN2 (calpain 2)
- SRSF2 (serine and arginine rich splicing factor 2)
- EIF3B (eukaryotic translation initiation factor 3 subunit B)
- XRCC6 (X-ray repair cross complementing 6)
- MYO18A (myosin XVIIIA)
- GABPB1 (GA binding protein transcription factor subunit beta 1)
- RAN (RAN, member RAS oncogene family)
- PSMD2 (proteasome 26S subunit ubiquitin receptor, non-ATPase 2)
- TMSB4X (thymosin beta 4 X-linked)
- TUBB (tubulin beta class I)
- PKM (pyruvate kinase M1/2)
- CALB2 (calbindin 2)
- HNRNPD (heterogeneous nuclear ribonucleoprotein D)
- CRABP2 (cellular retinoic acid binding protein 2)
- KRT75 (keratin 75)
- YWHAQ (tyrosine 3-monooxygenase/tryptophan 5-monooxygenase activation protein theta)
- HNRNPAB (heterogeneous nuclear ribonucleoprotein A/B)
- TUBB6 (tubulin beta 6 class V)
- ARL4C (ARF like GTPase 4C)
- CPA4 (carboxypeptidase A4)
- BMP4 (bone morphogenetic protein 4)
- NPPB (natriuretic peptide B)
- RRAD (RRAD, Ras related glycolysis inhibitor and calcium channel regulator)
